# LJP006 BT20 24H-Y-39983-10

Organism: Homo sapiens
Source: Enrichr library LINCS L1000 Chem Pert
Set type: genes differentially expressed after treatment with a drug or compound
Resource: https://clue.io/

Up-regulated or higher (47):
- ABCC3 (ATP binding cassette subfamily C member 3)
- ACADVL (acyl-CoA dehydrogenase very long chain)
- AKR1B10 (aldo-keto reductase family 1 member B10)
- ALDH3A2 (aldehyde dehydrogenase 3 family member A2)
- ALG8 (ALG8 alpha-1,3-glucosyltransferase)
- ANKRD10 (ankyrin repeat domain 10)
- AREG (amphiregulin)
- ARL4C (ARF like GTPase 4C)
- ATP1A1 (ATPase Na+/K+ transporting subunit alpha 1)
- BCL11B (BCL11 transcription factor B)
- CA12 (carbonic anhydrase 12)
- CCL20 (C-C motif chemokine ligand 20)
- CHI3L1 (chitinase 3 like 1)
- CHI3L2 (chitinase 3 like 2)
- CLPTM1 (CLPTM1 regulator of GABA type A receptor forward trafficking)
- CPM (carboxypeptidase M)
- CRTAP (cartilage associated protein)
- CTSH (cathepsin H)
- DAPK1 (death associated protein kinase 1)
- ENO2 (enolase 2)
- FADS1 (fatty acid desaturase 1)
- GALNT7 (polypeptide N-acetylgalactosaminyltransferase 7)
- GLS (glutaminase)
- H1-0 (H1.0 linker histone)
- HOPX (HOP homeobox)
- HSDL2 (hydroxysteroid dehydrogenase like 2)
- HSPH1 (heat shock protein family H (Hsp110) member 1)
- IGFBP2 (insulin like growth factor binding protein 2)
- KLK11 (kallikrein related peptidase 11)
- LETMD1 (LETM1 domain containing 1)
- LPL (lipoprotein lipase)
- MYC (MYC proto-oncogene, bHLH transcription factor)
- NETO2 (neuropilin and tolloid like 2)
- PLTP (phospholipid transfer protein)
- PYCR1 (pyrroline-5-carboxylate reductase 1)
- RBM6 (RNA binding motif protein 6)
- RSL1D1 (ribosomal L1 domain containing 1)
- SFTPB (surfactant protein B)
- SLC16A1 (solute carrier family 16 member 1)
- SLC47A1 (solute carrier family 47 member 1)
- SLC7A11 (solute carrier family 7 member 11)
- SOD2 (superoxide dismutase 2)
- TMEM147 (transmembrane protein 147)
- TSEN2 (tRNA splicing endonuclease subunit 2)
- TSPAN7 (tetraspanin 7)
- UGCG (UDP-glucose ceramide glucosyltransferase)
- WDR7 (WD repeat domain 7)

Down-regulated or lower (98):
ADIRF, ALDH1A3, ASAH1, ASS1, ATF3, AUTS2, BRD2, C6orf62, CAPN1, CAST, CCN1, CCNG2, CDKN2A, CIRBP, COL5A1, CRABP2, CRISPLD2, DDA1, DHRS2, DMTF1, DUSP1, EIF5A, ERAP2, FBN1, FGFR3,
FN1, FNDC3B, H1-10, H4C3, HEBP2, HMGN3, HMOX1, ID1, IER2, IGF1R, INSIG1, ISG15, JCHAIN, KDM4B, KRT18, KRT19, LOC100129361, LXN, MAGEA1, MAGEA12, MAGEA3, MAGEA6, MARCKS, MBNL2, MDK,
MICAL2, MKNK2, MT2A, MXRA5, MYOF, NAT1, NFIB, NR2F6, OSR2, PAPSS2, PDCD4, PEBP1, PER3, PHIP, PLAAT4, POSTN, PRKAR2B, PROM1, PSCA, PXDN, RPS11, SCGB1D2, SCGB2A1, SCNN1A, SERPINA1,
SERPINA6, SERPINE1, SGCE, SH3BP5, SLC2A3, SNAP25, SPINT1, STS, SULF1, TAP1, TF, TFPI2, THBS1, TMEM47, TMT1A, TP53I3, TPBG, TRIM24, TUBB2A, VCAN, VGLL1, WSB2, ZMYND8
